Set: Orteronel
Species: Homo sapiens
Database: Harmonizome dataset DeepCoverMOA Drug Mechanisms of Action
Link: https://pubchem.ncbi.nlm.nih.gov/compound/9796590
Set type: drug perturbation
Association: gene-small molecule associations by differential expression of gene following small molecule perturbation
Measurement: protein expression by mass spectrometry

High expression (98):
- GREB1 (growth regulating estrogen receptor binding 1)
- CBFA2T2 (CBFA2/RUNX1 partner transcriptional co-repressor 2)
- C14orf93 (chromosome 14 open reading frame 93)
- CFAP57 (cilia and flagella associated protein 57)
- CYP24A1 (cytochrome P450 family 24 subfamily A member 1)
- METTL22 (methyltransferase 22, Kin17 lysine)
- H3C1 (H3 clustered histone 1)
- DNAH6 (dynein axonemal heavy chain 6)
- SAMD12 (sterile alpha motif domain containing 12)
- ZNF302 (zinc finger protein 302)
- MAGEA6 (MAGE family member A6)
- SAXO6 (stabilizer of axonemal microtubules 6)
- SLC3A2 (solute carrier family 3 member 2)
- SLF2 (SMC5/6 complex localization factor 2)
- ELOB (elongin B)
- PAH (phenylalanine hydroxylase)
- CDON (cell adhesion associated, oncogene regulated)
- CTDNEP1 (CTD nuclear envelope phosphatase 1)
- ROBO3 (roundabout guidance receptor 3)
- SUMO1 (small ubiquitin like modifier 1)
- MRFAP1 (Morf4 family associated protein 1)
- AP5S1 (adaptor related protein complex 5 subunit sigma 1)
- TCEANC2 (transcription elongation factor A N-terminal and central domain containing 2)
- TIMM10B (translocase of inner mitochondrial membrane 10B)
- TXNL4B (thioredoxin like 4B)
- MRPL57 (mitochondrial ribosomal protein L57)
- YAE1 (YAE1 maturation factor of ABCE1)
- CIAO2B (cytosolic iron-sulfur assembly component 2B)
- TRMT112 (tRNA methyltransferase activator subunit 11-2)
- RPS21 (ribosomal protein S21)
- RPL34 (ribosomal protein L34)
- DEGS1 (delta 4-desaturase, sphingolipid 1)
- MICOS10 (mitochondrial contact site and cristae organizing system subunit 10)
- MRPL51 (mitochondrial ribosomal protein L51)
- FAM20C (FAM20C golgi associated secretory pathway kinase)
- BDNF (brain derived neurotrophic factor)
- PTPN18 (protein tyrosine phosphatase non-receptor type 18)
- NIPA2 (NIPA magnesium transporter 2)
- BOLA1 (bolA family member 1)
- BAIAP2 (BAR/IMD domain containing adaptor protein 2)
- RNF115 (ring finger protein 115)
- POLR1D (RNA polymerase I and III subunit D)
- SYNE1 (spectrin repeat containing nuclear envelope protein 1)
- PLEKHH2 (pleckstrin homology, MyTH4 and FERM domain containing H2)
- TMEM101 (transmembrane protein 101)
- GLO1 (glyoxalase I)
- FTL (ferritin light chain)
- MAT1A (methionine adenosyltransferase 1A)
- ATG13 (autophagy related 13)
- TMEM14C (transmembrane protein 14C)
- TOMM5 (translocase of outer mitochondrial membrane 5)
- IFT57 (intraflagellar transport 57)
- S100A6 (S100 calcium binding protein A6)
- ELOC (elongin C)
- RPL37A (ribosomal protein L37a)
- UCHL3 (ubiquitin C-terminal hydrolase L3)
- POLR2K (RNA polymerase II, I and III subunit K)
- PDE2A (phosphodiesterase 2A)
- GPX4 (glutathione peroxidase 4)
- ABRACL (ABRA C-terminal like)
- BID (BH3 interacting domain death agonist)
- ZNF587B (zinc finger protein 587B)
- NEU1 (neuraminidase 1)
- FGF2 (fibroblast growth factor 2)
- ZNF394 (zinc finger protein 394)
- CAVIN2 (caveolae associated protein 2)
- USP19 (ubiquitin specific peptidase 19)
- TLE5 (TLE family member 5, transcriptional modulator)
- PRSS23 (serine protease 23)
- ZFTA (zinc finger translocation associated)
- SLC7A2 (solute carrier family 7 member 2)
- GNG12 (G protein subunit gamma 12)
- PAFAH1B2 (platelet activating factor acetylhydrolase 1b catalytic subunit 2)
- XBP1 (X-box binding protein 1)
- MEMO1 (mediator of cell motility 1)
- ZKSCAN2 (zinc finger with KRAB and SCAN domains 2)
- SNRPD1 (small nuclear ribonucleoprotein D1 polypeptide)
- RPL27 (ribosomal protein L27)
- WASF3 (WASP family member 3)
- MID1IP1 (MID1 interacting protein 1)
- HIKESHI (heat shock protein nuclear import factor hikeshi)
- ELP5 (elongator acetyltransferase complex subunit 5)
- OGFOD3 (2-oxoglutarate and iron dependent oxygenase domain containing 3)
- GMCL2 (germ cell-less 2, spermatogenesis associated)
- PDCD2L (programmed cell death 2 like)
- HTT (huntingtin)
- MIEN1 (migration and invasion enhancer 1)
- MERTK (MER proto-oncogene, tyrosine kinase)
- EEF1E1 (eukaryotic translation elongation factor 1 epsilon 1)
- TFG (trafficking from ER to golgi regulator)
- MALSU1 (mitochondrial assembly of ribosomal large subunit 1)
- BET1 (Bet1 golgi vesicular membrane trafficking protein)
- BOLA2 (bolA family member 2)
- AURKB (aurora kinase B)
- XRCC3 (X-ray repair cross complementing 3)
- COQ9 (coenzyme Q9)
- ADISSP (adipose secreted signaling protein)
- RBM42 (RNA binding motif protein 42)

Low expression (99):
SBSN PLEKHA4 MXRA7 TTYH3 VGF MFSD8 ARG2 RPLP1 CMC4 ZXDB AKT1S1 ZDBF2 DNAH1 DPYD SIGIRR SERINC5 ATP2A1 TNNC2 KDM6B ISL2 PTPRB CYP4V2 PEX14 F13A1 NFU1
DAP F2RL1 MYL3 TCEAL8 RPAIN CALM2 AREL1 PIM1 CDC42EP2 ITGB8 DOHH AZGP1 CLN8 HACE1 BCL6 MCF2L SAMD8 ZNF175 PSEN2 PARPBP DLG1 PDIA4 EEIG1 MT1X TFCP2L1
MT1F PDLIM3 TENT5A CLTB MT-ND4 MARVELD3 NAA38 SORBS1 JPT1 USH2A DST MAGEB1 VSNL1 TLE1 PXMP2 C4orf33 SYTL2 GVINP1 HPCAL4 DYRK2 CDK2AP1 GTF2IRD1 BDP1 SDHAF4 PHF1
LIME1 COQ4 BLOC1S3 CLASP1 ATP6V0A1 ACE TCOF1 COL13A1 ARL14EPL TIAM2 CHKB CDC42EP3 DOCK11 GJC1 TMEM51 TPM4 CWC15 CBY1 ZNF304 ZBTB38 TMEM134 CMPK2 DNAJC10 SEMA3B
